LMO3
Homo sapiens, CM4AI KOLF21J CRISPRi Gene Perturbation Atlas, Harmonizome

Up-regulated genes (205):
ACAP1 ACCSL ADAMTS1 ADGRF5 ADTRP AGPAT1 AKR7A3 AMDHD1 AMH AMIGO3 APOA2 AQP11 ARMC12 ARPC5L ART1 ASB12 ASCL1 ATP1A1 ATP6V0D2 B4GALT3 BBLN BCAP31 BEAN1 C10orf53 C2orf66
C8orf48 CA1 CALHM5 CATSPER3 CD274 CDH22 CDHR5 CEACAM16 CGB2 CH25H CHRM1 CHRNA4 CLCA4 CMPK2 CNTF CNTNAP4 COLEC10 CORO6 COX6A1 CREBL2 CST1 CTAGE9 CTSF CYP2E1 CYP4A11
CYSTM1 CYYR1 DOK2 DRC1 EMILIN3 ENTPD6 EOMES ERP27 EVI2A FETUB FGL2 FIMP1 FMO2 FNDC1 FRMD7 FSHR FXYD2 G3BP1 GBA3 GBP3 GHRH GNAT3 GOLGA8M GPR50 GPR63
GPRC6A GRAP2 GRXCR2 GTSF1 H2BC9 H4C14 HEPHL1 HHATL HLA-DMB HSPA12A HUS1B ICAM5 IGFBP2 IL10RA IL5 ISL1 ISLR ITGAM KCNJ10 KIF18A KLHDC1 KLHL41 KLK4 LAMTOR1 LCN15
LETMD1 LRRC10B LSM7 LY6G5C MAPK6 MATN1 MEOX1 MIOX MORC1 MPST MRC1 MRGPRE MS4A4E MSANTD5 MUC16 MUSK MYH1 MYL10 NHLRC4 NLRC3 NPY1R NR1I3 NR2E1 NREP NT5DC4
NUP93 NUTM2D NXNL1 NXPE1 OCSTAMP ONECUT3 OPRK1 OR52I2 OR52N5 OSGIN1 OTOP2 P4HA1 PCDHGA11 PCDHGC5 PDCD1 PITPNM3 PKD2L1 PLA2G5 PPP1R13L PRICKLE4 PRSS36 RAET1E RASAL3 RASGEF1B RBM22
REELD1 RGS14 RPL35A RPS15 RPS17 RPS26 SAMD11 SEPTIN12 SERINC1 SERPINA10 SERPINB3 SERPINB5 SGCG SHCBP1L SIRT5 SKOR1 SLC15A1 SLC16A11 SLC35D1 SLC51B SNPH SP7 SPCS2 SPHKAP SRGAP2B
SRRM1 SRSF11 SSMEM1 STRIP2 SULT2A1 TBX20 TBX21 TBXA2R TBXT TCEANC TFAP2A THEMIS THPO TIMD4 TMEM50A TNFRSF14 TOMT TREH TTC22 TTC24 UNC93A UQCRQ USH1G VMA12 WNT3A
WNT7B ZBTB8B ZG16 ZNF366 ZNF467
